CD320
Homo sapiens, Harmonizome dataset LINCS L1000 CMAP CRISPR Knockout Consensus Signatures

CD320 molecule. This gene encodes the transcobalamin receptor that is expressed at the cell surface. It mediates the cellular uptake of transcobalamin bound cobalamin (vitamin B12), and is involved in B-cell proliferation and immunoglobulin secretion. Mutations in this gene are associated with methylmalonic aciduria. Alternatively spliced transcript variants encoding different isoforms have been found for this gene.[provided by RefSeq, Jan 2011] (NCBI Entrez Gene Database, 51293)

Link: https://ncbi.nlm.nih.gov/gene/51293
Set type: gene perturbation
Association: gene-gene associations by differential expression of gene A following perturbation of gene B
Measurement: gene expression by L1000 assay

Increased expression (249):
PEG10, KRT23, PLK2, MARCKS, KRT7, NCOA3, BAMBI, JCHAIN, FCER1A, QPRT, S100A7, FOLR1, AKR1C2, KRT17, PBX1, AQP3, KRT14, TRIM29, ELF5, IER5, ADGRG6, SLPI, CXCL12, HSPB1, SOCS2,
TFAP2C, CHST15, KRT10, TNFSF10, SLC2A10, CAST, KRT5, DHRS2, SERPINB5, SLC6A14, L1CAM, CAMK2N1, TACSTD2, PODXL, DEFB1, FABP4, IL6, UCP2, DIPK1A, HOXC10, NEK7, CLDN8, KYNU, DKK1, ZDHHC11,
TNS3, CRABP2, IVNS1ABP, UPK1B, PIP, LYPD3, CRIP1, IRF4, AKR1C1, WWC1, MAGEA3, LCP1, HMGCS2, ARAP2, SDC1, ZBTB38, MYH10, LOC105375355, MUC16, BID, ZHX2, IGFBP4, ASXL2, ITGB7, DLK1,
DPYSL2, BEX3, RAP2A, EMP2, CCNA2, NFATC3, ALDH3B2, SGCE, OXTR, CDH1, CPVL, NEBL, ARHGEF4, SOX11, TSC22D2, RAB21, AMIGO2, AKR1C3, SEC14L1, CYB561, KRT16, ZNF652, CDR2L, CDK2AP1, SCD,
JUP, PADI2, RGS10, KRT19, MX2, KRT13, KRT15, PERP, HCFC1R1, TYRP1, SERPINA5, THBS1, VCAM1, MME, KRT8, MTCL1, PEG3, FBP1, LMNA, CRISP3, PLAT, TXLNA, UPB1, WSB2, KIF1C,
DAAM1, DUSP7, VTCN1, THAP11, BBOX1, RNPS1, POU2AF1, CLC, ALDH8A1, NOLC1, PLXNB2, NUAK1, MYOF, CD58, ZFP36L1, SLC39A8, CCN2, HOMER1, CX3CL1, DALRD3, TCL1A, ABCB6, TBC1D9, ALDOB, GABRP,
TMT1A, TPPP3, EXT1, FGFR3, RCAN1, PLG, MEF2C, ACTG2, TPBG, WDTC1, PRG2, PAH, CLCA2, SEMA3C, LAMA5, VAV3, CHRDL1, PPARG, S100A8, OPHN1, ZNF512B, TRIM44, ABAT, UGT2B28, INAVA,
RIPOR2, DENND2D, S100A2, GNAS, SOX9, SELL, HPD, PLK1, VOPP1, IQCE, CCR7, KLF4, SLC26A2, CDH6, HP, FMO1, SELPLG, PAPSS2, MGAT4B, ALCAM, COBL, TRIB2, TM9SF3, PTEN, PLXNC1,
CUEDC1, PRKX, HLA-DOB, G6PC1, NPAS2, AMOTL2, RNPEP, TRIM8, HPGD, SLC35A2, PEBP1, PHLDA1, LYPLA1, PCSK1N, EPB41L1, SMURF2, TOB1, TIMM17B, NHERF1, FOSB, RIPK4, ARHGEF3, MSRA, CPNE1, POR,
F12, CXCR4, NSG1, MYCL, ATP10A, PIPOX, FYN, RUNX3, SFRP1, DYRK2, KIF5B, GNAL, CD36, ASAP2, ASRGL1, ALDH5A1, WFDC1, MAMLD1, LBH, RDX, CLIC5, CLDN4, PPRC1, MLF1

Decreased expression (250):
CD320, HOPX, SPARCL1, TIMP1, IFITM1, GLUL, CHI3L1, SCG5, BSG, LPAR1, SNAP25, CPE, HOXB2, ALDH1A1, ADO, STK39, H2AC6, IGFBP6, HSD11B1, HOXB6, CHAC1, TCIM, COL5A2, RCBTB2, CALCA,
POSTN, TENT5A, REG1A, CD99, MMP9, LRRC17, TIMM13, SLC2A5, PCSK5, NDUFA7, IGFBP2, NMB, ASNS, ID1, CCL20, HPRT1, RPS4Y1, DEPP1, XIC, ARNT2, NUDT9, MARCHF2, ALDH1A2, GPX1, CENPE,
TPST2, COL6A3, JAM3, KCNE4, PDE4D, IFITM3, NUPR1, NR1H3, ALDH2, VSNL1, GOLM1, FBN2, CLEC11A, NEFH, HOXB5, SERPINF1, CLU, IMPA1, GULP1, GSPT2, ODC1, CTTN, FAM13A, HACD3, ZNF22,
GEM, NFE2L3, TYROBP, CACNA2D2, PRSS3, GRK5, HMGB1, FAR2, NDP, MEOX2, RFC5, PCSK1, NRGN, HSD17B12, PROCR, TMX4, CXCL11, SPINK2, C1S, SYBU, RAMP1, TIMM22, SMARCA1, HOXB7, ABCA1,
CAV1, PLOD2, EMP1, STT3A, IFITM2, CCK, SFTPB, EIF4E, GSTT1, PLVAP, HMG20B, ADGRG2, COL6A2, CEP70, SULT1C2, FCGRT, TBX3, ABCA8, SULF1, HMGB3, TERF1, TENM1, TSPAN8, SAT1, TSPAN5,
PDGFD, RNASE1, TARP, LTBP1, APOBEC3G, LRP4, CCND2, RHOB, DUSP2, NEFM, MXI1, FAIM, HGF, DIXDC1, SERPINB1, TMEM100, SC5D, CTH, EDNRA, LSM7, NSDHL, BAALC, GALNT7, ARHGEF40, IL1R2,
MXRA7, ALDH1A3, IFT74, H1-2, PTGDS, CCL4, DZIP1, H1-0, EMP3, HSPA2, TWIST1, BMX, PER1, LPAR6, MECOM, DNMT3A, MEN1, DYNLT1, RBPMS, PGGHG, ST3GAL5, HEPH, AHCY, PCSK2, PRDX2,
SMYD3, DHRS3, ECM1, MMP3, F2RL1, FCER1G, UPP1, SLC16A1, SPARC, MOSPD1, CD14, ID3, ZNF426, RPL36, RNH1, DMD, C2CD2, MYDGF, PGC, LTBP2, TIMM44, AHCYL2, PAQR3, CLDND1, TMEM35A,
COL6A1, FN1, SETMAR, ID2, ZNF112, AMPD3, SSBP2, SDF2L1, CLCA1, CD3D, ATP8A2, CITED1, ZNF395, ISYNA1, SIGIRR, EIF5A, IRS2, DEFA5, PLA1A, CERS4, LGALS1, GATA6, CDC42EP4, HK2, AGK,
ZNF177, EGR2, TFF3, REG3A, TPM2, MTMR6, MICAL2, CALCOCO2, SDHAF3, TMEM242, PDE1A, RPS28, SLC24A3, CDKN2A, TNFAIP6, COL1A2, ADAM22, WWTR1, PARM1, SLC17A7, ZBTB20, RASL12, SACS, AGR2, PTK2
